CPD002 PC3 24H-vorinostat-10.0
Homo sapiens, Enrichr library LINCS L1000 Chem Pert

Set type: genes differentially expressed after treatment with a drug or compound
Resource: https://clue.io/

Up-regulated or higher (164):
LHFPL6, PLEKHM1, CRYGC, ORC1, CCND2, HUS1, HLA-DRA, CTAGE11P, ARMC1, CDKN2A, TCP11L1, FEZ2, AP1S1, C1QB, ARHGEF18, COPZ2, CDH17, CACNA1D, MARS1, REX1BD, APMAP, CYP1B1, ANGPTL2, ALDH1B1, APOOL,
MIA2, LEPR, OR10J1, PPP2R3B, ELK1, BAX, ENPP1, CALCRL, COL18A1, CA4, ABI2, NPHP4, ADH5, CCHCR1, STUM, CORO1B, PROS1, POU5F1P4, WASHC3, CAPRIN1, IGFBP1, TAF7L, CHD8, TMEM97, ETV2,
BAP1, PKP3, ZNF492, CCNA2, GAL, ZNF629, AKR1B1, ECEL1, ZNF91, PDE3B, PPP6R1, AMDHD2, ACOX1, CEP68, ATP5MJ, TCF20, BEX4, DCAF11, NEU2, CLCN7, GADD45A, ETV5, CCDC86, FAM53C, FZD9,
VCAM1, TMEM230, TDRD3, TBC1D9B, BIN3, BMP15, ANGEL2, EDEM3, C2CD2L, RELB, LHX3, LAMA1, C1QA, APIP, AKAP8L, THAP12, VWA7, GOLGA1, CHMP4A, AKR1C2, ADAM17, DST, COPS7B, F7, GNAS,
CA12, CLU, SRCAP, ATXN2L, COPS8, IPO13, ARHGAP28, ARHGAP11A, EPS8L1, ACOT9, GRM1, FMO2, DR1, ERBB3, DHX38, ISYNA1, APOE, CCND1, PTGES, NABP1, HLA-F-AS1, HDAC6, CDK10, FFAR2, INPP5B,
C9ORF38, CDC14B, HNRNPAB, ABI3BP, CXCL5, PAGR1, PGM1, SLC5A6, DCSTAMP, ENSA, GRK6, FBXL12, LINC00588, MPIG6B, EMG1, BCL7C, ADRA2A, FSHB, DNASE1L3, GYPA, JAG2, ADIPOR1, LAMA3, DKK3, CA5BP1,
OGFRL1, AP1S2, NTM, BCL6, ZNF586, MACO1, PRAMEF11, NFKB2, DCTD, CREG1, AURKB, ARID1A, CAPN10, ARSD

Down-regulated or lower (163):
AARS1, AASDHPPT, ACTN4, ACTR2, ACTR5, ACVR1, ADCY2, ADGRE3, AGER, ALDH3B1, ALMS1, ALX3, AMH, AP1M2, AP2S1, APC2, AQP9, ARHGAP25, ARHGAP33, ASCL3, ASGR1, ASIC2, ASMT, ATG4B, ATP2A3,
ATP6V0B, ATP6V1C1, ATP6V1D, AURKA, AXIN1, B3GALT1, BABAM2, BBS4, BCKDK, BCL2L10, BLCAP, BMP1, BMP7, BTBD3, C1orf56, CACNG2, CAMLG, CAPN6, CAPZA2, CAPZB, CASP10, CCDC81, CCNB2, CD207, CD320,
CD47, CD52, CD6, CD84, CDHR1, CDHR5, CDK5RAP3, CDKN1C, CDV3, CEMP1, CENPE, CIRBP, CLEC7A, CLIC3, COBLL1, COL10A1, COMMD4, CRY2, CRYZ, CTNND1, CTSE, CUL9, CYLD, CYP1A1, DBP,
DCAF7, DCK, DDX3X, DDX46, DICER1, DMAC2L, DNASE1L1, DTNA, DUSP4, EED, EIF4G1, ELF4, EPB41L1, EPHA3, FBLN2, FBXO11, FERMT2, FGL1, FKBP1A, FOSL1, FOXG1, FRZB, GABRP, GABRR2, GAPDH,
GAS2, GGCX, GH1, GMFG, GORASP2, GPR161, GPRASP3, GRAMD1B, GRM4, GYPA, H3C8, HAX1, HBB, HEG1, HEMK1, HILPDA, HLA-DMA, HLA-DRA, HLF, HS3ST3A1, IFNA2, KNG1, KNL1, LINC00574, LINC00652,
LINC01565, LYRM1, MMP2, MNAT1, MOG, MVB12B, MYBL2, NCK2, NIPSNAP1, NMT1, NOSIP, NR5A2, NUP133, OXCT1, PCM1, PCMT1, POLD4, POLG2, PPAN, RB1, RFX5, RPS6, RUVBL1, S100A13, SH3BP5,
SLC25A46, SMAD3, TCERG1, TMCO1, TMEM267, TOP2A, TRAPPC6A, TUBB6, UBE2L6, UBE3B, UTP25, VPS72, ZNF395
